# PTPN5

Organism: Homo sapiens
Source: Harmonizome dataset CM4AI KOLF21J CRISPRi Gene Perturbation Atlas
Set type: gene perturbation
Association: gene-gene perturbation associations by differential expression of gene A following perturbation of gene B
Measurement: gene expression by RNA-seq

protein tyrosine phosphatase, non-receptor type 5 (striatum-enriched).  (NCBI Entrez Gene Database, 84867)

Increased expression (293):
TNFSF13B, ITGB7, ZNF442, HLA-DOB, KCTD4, BST1, GYPE, TEX19, ARMC12, LOXL4, HTR1E, PRSS53, LAIR1, PKD1L1, ZDHHC11B, CD79B, HELZ2, LCA5L, TNFSF4, ITPRID1, OR6A2, SLC10A4, SPINK14, SEZ6L, SMIM41,
CD72, GPRASP3, LGR5, FAM167B, TMEM176B, PRELP, ADAMTS15, HORMAD2, AKAP3, SIRPB2, OR10A2, RASSF6, CYP2E1, CABP4, WDR87, PDE6A, MTMR11, CD6, STKLD1, LDHC, SPINK4, HLF, SCN2B, DUSP15, SSTR3,
TRIM77, COPZ2, MFAP5, F2, MYOM3, DUXB, TMEM100, CXCL1, ZNF324B, SCNN1G, OLIG3, GRIN2C, FETUB, VSTM2B, NME5, B3GNT3, DCDC2, LRRC56, CSTL1, PTH2, ARHGAP36, HBZ, RS1, LOC122526780, SAPCD1,
PROP1, DUSP8, DNAAF1, TMPRSS4, ASB4, OR52E5, REP15, NOTCH2NLB, CD70, HTR3E, UCMA, GBP6, ALDOB, LOC124902436, GREP1, H3-7, OR52P1, ODAPH, SOFU1, MPIG6B, CABCOCO1, DEPP1, H1-6, MISP3, CLEC6A,
UBE2QL1, HSH2D, TLR3, OR2A12, SIM2, CXCL16, TMEM236, LIX1, AMBP, ZBTB16, REXO2, TFPI, OAS3, DNAAF19, PGC, ESR1, FAM107A, LRRN4CL, IL16, LGSN, GDF6, GDF9, PTH, PGLYRP2, OBP2A,
CDKN2A, C1QTNF9, SOX21, CSNK2A3, DNAH12, FRS3, IGSF10, ZMYND15, CHRNA4, NTSR1, HSPA1L, KLF1, SHOX, AMER2, EGR2, VTCN1, QPCT, TSPAN16, GOLGA6C, CBFA2T3, ADAM8, ADGRL4, CDH26, ITGA11, KISS1,
NR5A1, DYDC1, RSAD2, SEMG1, CDC20B, CCL27, TFAP2C, CERKL, BTNL8, ITGA10, PYHIN1, SLC38A8, LRRC36, LYPD5, CHRFAM7A, MOG, ETNPPL, HHIPL2, KCNF1, FLNC, OR2F1, MAP4K1, ZNF471, ZNF80, SPINT4,
IFI27, ADAMTS18, TNMD, MS4A7, PRSS22, DRC7, CD180, TIE1, RPH3A, ZNF835, NLRP14, CDC25A, ADAM18, APOC4, FGF10, HPGDS, GCM2, CYS1, IRGM, BIN2, LY6G5C, HTR4, PDZRN4, FOXE3, TTC36,
NELL1, DALRD3, SHANK1, MUC16, HEPACAM, BEST4, ZNF600, HRK, RDH11, TRAPPC2L, UBTD2, ATP7B, GEMIN5, TMED5, XKR6, GPSM1, GPR139, SWSAP1, ALX3, COL12A1, ZNF296, TFCP2, CASP8AP2, CRCP, KMO,
ZNF221, RANGRF, PLXNA2, ZSCAN2, LINGO2, EXTL2, ALDH16A1, ZBTB47, ACTA2, HRC, BATF2, ZNF19, RAB11FIP2, YOD1, DDR1, PZP, MED13L, DENND3, DNAJC19, GPR37, NUBP1, DDX50, UBL4A, DMC1, DNAJA1,
BRD9, H3C2, PLRG1, AJUBA, TCEANC2, H2BC13, MIMS1, RSPH9, WNT3, PPP1R17, PRKCB, PEX11A, RASGRP4, ACSL6, ARC, RNPS1, MYD88, CEP250, ARL6IP6, NSMCE1, ARL2, ACTR3B, MRPS23, ADIPOR2, MICAL3,
WDR18, MLLT11, PRSS16, UBE2O, SCFD2, ZNF778, DIS3L, TRAM1, ZMYND8, GJA1, GSDME, CCDC47, APOBEC3D, AZI2, NPTX1, MPST, NOS1, ALG11

Decreased expression (132):
LTB4R, ZNF283, BTN3A1, C5orf58, AMIGO2, ZSWIM1, FTCD, FOXP4, NANP, PDE11A, SIRPA, VTN, MROH6, MYL3, WNT4, FNDC5, SLC5A4, DES, NBPF9, SLC22A6, PLA2G4D, ALDH1L1, SPATA32, TMEM255A, RFESD,
APOA1, IRF4, SMC1B, CXCL2, OTUD1, RAB33A, ZNF610, LYPD1, PIWIL3, OGFOD2, PLCD4, COL6A3, SLC9B1, SPACDR, FBXL22, CRMP1, UBXN11, ELN, NALCN, KCTD8, ANKZF1, MBD6, MAP3K8, FERMT1, SLC35B4,
NRM, B3GALNT1, JMJD7, VILL, WDCP, ZNF692, DYRK1B, RPL36A, IGSF11, TSPAN4, IL17RC, ZNF573, PDLIM1, ZIC5, CBY1, UBR4, RFC5, REDIC1, ARMC5, CLVS2, PMM1, DDR2, NBPF3, DFFA, GSTO1,
NCALD, TMEM120A, GCNA, ESS2, RUVBL2, LRWD1, TPRKB, EME2, SLC66A1, BBS1, CLIC6, FOSL2, NME8, DOCK10, DNAH7, LEAP2, MASP2, KDM4D, RASIP1, TMBIM1, ARHGEF4, TCF4, MEIOC, RTL4, MFSD1,
SEC22C, CCM2, MAD2L1, ARHGAP10, ZFAT, DCBLD1, LRFN4, RNF34, MAGI1, CHERP, HADH, PAFAH1B1, TIMM50, XPNPEP3, SLC52A2, SEC61G, SALL4, KCNH7, KATNAL1, GARS1, FANK1, KCNC1, MTMR2, RIN2, CKLF,
SRC, CFAP298, GPBP1, NCOA6, ZBTB20, GAK, ELP4
